# BALR-2 experiment 290

Organism: Homo sapiens
Source: LncRNA2Target, expression changes after lncRNA knockdown or overexpression

Genes that go up (281):
ABCA1, ABCG1, ADGRE1, ADM, ADRB1, AHNAK, AHNAK2, AK4, AMY1A, AMY1B, AMY1C, AMY2A, AMY2B, ANKRD12, ANKRD37, ANTXR2, ANXA1, ANXA2, ANXA3, AQP3, ARHGAP25, ARHGEF3, ARMCX3, ASPA, ASS1,
ATF3, ATP1B1, BAMBI, BAX, BBC3, BHLHE40, BIRC3, BLZF1, BTG2, C3AR1, C5AR1, CALHM2, CAMKK1, CAPG, CATSPERG, CCDC30, CCL20, CCL3, CCL3L1, CCL3L3, CCND2, CCSER2, CD300A, CD69, CD70,
CD86, CD9, CDC42EP3, CDKN1A, CDKN1C, CETP, CFAP96, CHORDC1, CLEC2B, CLEC4A, CNTN4, COL15A1, COL1A1, COL4A1, COL4A2, CORIN, CPLX3, CREM, CSTA, CXCL8, CYRIA, DBNDD2, DDAH2, DDIT3, DDIT4,
DDIT4L, DENND4C, DENND6B, DEPP1, DHRS2, DHRS3, DKK1, DLK1, DLL1, DLX2, DNAJB9, DNAJC12, DUSP10, EFNA1, EGF, EGR1, EHD4, EID3, EIF5, EMP3, ENO2, EPAS1, ERN1, ESS2, ETNK1,
FAS, FDXR, FERMT2, FNDC3B, FOS, FOSL2, FRMD3, GABARAPL1, GADD45A, GADD45G, GAL3ST1, GFPT1, GH1, GH2, GLIPR1, GOLIM4, GPR132, GPR158, GPR17, GPR18, GRIN2C, GSDME, H1-0, H2AC17, H2BC8,
HBEGF, HERC3, HIC1, HSPA1A, HSPA1B, HSPA2, HSPA6, HSPB1, ICAM1, ID2, IER3, IER5, IER5L, IL18RAP, IL21R, INHBE, IRAK2, ITGB2, JUN, KCNAB2, KCNJ2, KCNN4, KLF2, KLF6, KLHL29,
LAMP3, LAT, LBH, LDAF1, LOC729966, LPAR5, LPXN, LTBP2, LY96, MAFF, MAGEL2, MAP1A, MAP1LC3B, MAP1LC3B2, MBD2, MDM2, METRNL, MGP, MICALL2, MOB3A, MPZ, MSH4, MTSS1, MXD1, MYLIP,
NCF1, NDUFA10, NQO1, NR4A2, ODAPH, OLAH, P2RX1, P2RX5, P4HA1, P4HA2, PCDHB14, PCNX2, PDE2A, PDE4C, PEAR1, PFKFB4, PHLDA2, PHLDA3, PLEKHA2, PLEKHG1, PLIN2, PLK2, PLPP5, PNMA8A, POFUT4,
PPFIBP2, PPP1R15A, PPP2R5B, PRAG1, PRMT2IP, PTGER4, PTGS1, PTK2, PTPRO, RAB11FIP1, RAB20, RBM24, RBM33, RCAN2, RGS1, RGS16, RGS2, RGS3, RGS9, RIT1, RND1, RPS27, RPS27L, RRAGC, RSPH10B,
RSPH10B2, S1PR1, SAT1, SCN3B, SEC24D, SEL1L, SELENOM, SERAC1, SERPINB8, SERPINE1, SERPINE2, SERTAD1, SGK1, SKIL, SLC16A6, SLC23A1, SLC26A11, SLC2A14, SLC2A3, SLC30A1, SLC35E4, SLC6A8, SLC9A5, SOCS3, SRGN,
SRXN1, SYS1, TAGLN, TENT5C, TEX19, TGFB1I1, TGFBI, TMC6, TMC8, TNC, TNFRSF10B, TNFRSF10D, TNFSF9, TP53I3, TP53INP1, TRIB3, TRIM16, TRIM16L, TSC22D3, TSGA10, TUBB2A, UMODL1, UNC5B, UPP1, VEGFA,
WIPF1, WNT2B, YPEL4, ZFC3H1, ZMAT3, ZNF24

Genes that go down (206):
TTC28, TMTC4, FGF9, RRM2, UNC79, MTHFD1, MND1, POLE2, LEF1, CD200, MAML3, JPH1, MBLAC2, ADGRA3, BDH1, GMPS, MCM4, UGT8, C21orf58, FBXO11, SOBP, TMEM97, STRIP2, MECOM, CENPP,
PRPS2, MYO5C, TRMT9B, ASAP2, CENPK, BRCA1, SLCO5A1, PFAS, RPS29, AFF3, BCL11A, SPC24, C1orf216, DTL, NCAPD3, ISM1, ID3, CHEK1, NRXN3, GPD1L, DHFR, PCLAF, IPO5, ETS1, RCAN1,
CCND3, MYLK, CDC25A, GINS2, TMPO, CDCA7, GAS1, FBXO43, NASP, TFDP2, ASPM, TAPT1, FZD3, BMAL2, BIRC5, MME, LGR5, DUT, FBXL17, POLA1, ASPH, SATB1, TRIM2, ARID1B, PCLO,
MCM6, NEURL1B, LRFN2, DYNLT2B, CXXC5, AURKB, UBASH3B, LMNB1, RTKN2, RIMKLB, ELOVL2, ARHGAP32, PRMT3, HPS4, RIPOR2, LRRC34, CACNA2D1, TMEM117, CDC7, HOMER1, CTDSPL, RERGL, FANCI, METTL21A, DNTT,
TMED4, PITPNC1, KIF15, ATG10, SMAD1, DMC1, MCM10, NAB1, BLNK, PALS2, BEST3, PRIM1, NEXN, POLA2, CDC45, SLC19A1, TNFRSF21, SYNE2, SHROOM3, SUV39H2, E2F7, AFG2A, SLC22A16, HELLS, SPIN4,
PKP4, MTR, FBN2, BACH2, NFIA, ERG, MBNL3, SRRD, TTF2, PM20D2, SLC39A10, CCDC18, GJC1, CARINH, CTPS1, BAHCC1, ELOVL6, SIGMAR1, GAB1, WDR4, OXCT1, GCSH, APOLD1, QRSL1, JADE1,
HPGD, NUCKS1, NRIP1, GK, TTC39C, BRI3BP, MCM7, HADH, SLITRK5, PHLDB2, IDH2, RNASEH2B, MSH2, TNFRSF13C, GABRA4, DEPDC1B, UNG, SORBS2, GABRB1, SSBP2, IMPA2, GOLM1, PANK1, PASK, PLAGL1,
TIMELESS, TRPC4, ENOSF1, BARD1, EMSY, FANCL, CENPM, EBF1, PHF10, CCNE2, SOCS2, MKI67, BRIP1, RHNO1, IKZF1, CMPK2, TCF19, VASH2, FEN1, VAV3, WDHD1, SEPTIN11, MCM3, SLC16A9, UHRF1,
WDR76, SAMSN1, NSD2, CBX5, ZNF704, BCL2
